# BRD-K88510285_B675700.cdx_SNGM_6.0_h_0.04_um

Organism: Homo sapiens
Source: Harmonizome dataset LINCS L1000 CMAP Signatures of Differentially Expressed Genes for Small Molecules
Set type: small molecule perturbation
Association: gene-small molecule associations by differential expression of gene following small molecule perturbation
Measurement: gene expression by L1000 assay

Increased expression (47):
- 1060P11.3
- AKR1C1 (aldo-keto reductase family 1 member C1)
- ASNS (asparagine synthetase (glutamine-hydrolyzing))
- ATF3 (activating transcription factor 3)
- BAG3 (BAG cochaperone 3)
- CEMIP (cell migration inducing hyaluronidase 1)
- CHORDC1 (cysteine and histidine rich domain containing 1)
- CPD (carboxypeptidase D)
- DEFA4 (defensin alpha 4)
- DHX9 (DExH-box helicase 9)
- DNAJB1 (DnaJ heat shock protein family (Hsp40) member B1)
- DNTTIP2 (deoxynucleotidyltransferase terminal interacting protein 2)
- EFEMP1 (EGF-like fibulin extracellular matrix protein 1)
- ELANE (elastase, neutrophil expressed)
- FSD1 (fibronectin type III and SPRY domain containing 1)
- GADD45A (growth arrest and DNA damage inducible alpha)
- GADD45B (growth arrest and DNA damage inducible beta)
- HBB (hemoglobin subunit beta)
- HLA-DQA1 (major histocompatibility complex, class II, DQ alpha 1)
- HMOX1 (heme oxygenase 1)
- HSPA6 (heat shock protein family A (Hsp70) member 6)
- HSPA8 (heat shock protein family A (Hsp70) member 8)
- HSPH1 (heat shock protein family H (Hsp110) member 1)
- IFRD1 (interferon related developmental regulator 1)
- IGFBP2 (insulin like growth factor binding protein 2)
- MAGOH (mago homolog, exon junction complex subunit)
- MLLT11 (MLLT11 transcription factor 7 cofactor)
- MPO (myeloperoxidase)
- MRPL18 (mitochondrial ribosomal protein L18)
- NUDT9 (nudix hydrolase 9)
- ODC1 (ornithine decarboxylase 1)
- PIK3R1 (phosphoinositide-3-kinase regulatory subunit 1)
- PPP1R15A (protein phosphatase 1 regulatory subunit 15A)
- S100A8 (S100 calcium binding protein A8)
- S100A9 (S100 calcium binding protein A9)
- S100P (S100 calcium binding protein P)
- SC5D (sterol-C5-desaturase)
- SCYL2 (SCY1 like pseudokinase 2)
- SFRP4 (secreted frizzled related protein 4)
- SLC7A11 (solute carrier family 7 member 11)
- SOCS2 (suppressor of cytokine signaling 2)
- STK17B (serine/threonine kinase 17b)
- TIPARP (TCDD inducible poly(ADP-ribose) polymerase)
- TMSB15A (thymosin beta 15A)
- TRIB3 (tribbles pseudokinase 3)
- UFD1 (ubiquitin recognition factor in ER associated degradation 1)
- ZFR (zinc finger RNA binding protein)

Decreased expression (95):
- TMT1A (thiol methyltransferase 1A)
- PFKP (phosphofructokinase, platelet)
- SERPINI1 (serpin family I member 1)
- PLK2 (polo like kinase 2)
- PLK1 (polo like kinase 1)
- SLC1A1 (solute carrier family 1 member 1)
- MGP (matrix Gla protein)
- TOP2A (DNA topoisomerase II alpha)
- GPM6B (glycoprotein M6B)
- SLC4A4 (solute carrier family 4 member 4)
- VCAN (versican)
- PEBP1 (phosphatidylethanolamine binding protein 1)
- NFIB (nuclear factor I B)
- SLC6A8 (solute carrier family 6 member 8)
- PLAAT3 (phospholipase A and acyltransferase 3)
- CA12 (carbonic anhydrase 12)
- PROM1 (prominin 1)
- PNMA2 (PNMA family member 2)
- ARL4C (ARF like GTPase 4C)
- ETV1 (ETS variant transcription factor 1)
- TNS3 (tensin 3)
- LDOC1 (LDOC1 regulator of NFKB signaling)
- TM4SF1 (transmembrane 4 L six family member 1)
- HOXA5 (homeobox A5)
- TSPAN3 (tetraspanin 3)
- TUBA1A (tubulin alpha 1a)
- LGALS3BP (galectin 3 binding protein)
- ARL6IP5 (ARF like GTPase 6 interacting protein 5)
- SFRP1 (secreted frizzled related protein 1)
- CALD1 (caldesmon 1)
- ACLY (ATP citrate lyase)
- RPS11 (ribosomal protein S11)
- SERPINA1 (serpin family A member 1)
- PLOD2 (procollagen-lysine,2-oxoglutarate 5-dioxygenase 2)
- IFIT1 (interferon induced protein with tetratricopeptide repeats 1)
- IGHM (immunoglobulin heavy constant mu)
- NEBL (nebulette)
- TSNAX (translin associated factor X)
- RBPMS (RNA binding protein, mRNA processing factor)
- SPINT2 (serine peptidase inhibitor, Kunitz type 2)
- LYPLA1 (lysophospholipase 1)
- HILPDA (hypoxia inducible lipid droplet associated)
- PRSS2 (serine protease 2)
- METRN (meteorin, glial cell differentiation regulator)
- IDS (iduronate 2-sulfatase)
- MMD (monocyte to macrophage differentiation associated)
- AK4 (adenylate kinase 4)
- CDH1 (cadherin 1)
- RRAGD (Ras related GTP binding D)
- CALM1 (calmodulin 1)
- HMGA2 (high mobility group AT-hook 2)
- FMO2 (flavin containing dimethylaniline monoxygenase 2)
- IFI27 (interferon alpha inducible protein 27)
- SOX4 (SRY-box transcription factor 4)
- JPT1 (Jupiter microtubule associated homolog 1)
- CCND1 (cyclin D1)
- CST1 (cystatin SN)
- IFI44L (interferon induced protein 44 like)
- MX1 (MX dynamin like GTPase 1)
- PLAGL1 (PLAG1 like zinc finger 1)
- TNFSF10 (TNF superfamily member 10)
- RBM34 (RNA binding motif protein 34)
- KRT19 (keratin 19)
- CXCR4 (C-X-C motif chemokine receptor 4)
- ETV5 (ETS variant transcription factor 5)
- IMPA2 (inositol monophosphatase 2)
- ARL6IP1 (ARL6 interacting reticulophagy regulator 1)
- CXCL14 (C-X-C motif chemokine ligand 14)
- TCIM (transcriptional and immune response regulator)
- RHOBTB3 (Rho related BTB domain containing 3)
- ATP6V0E1 (ATPase H+ transporting V0 subunit e1)
- CYBA (cytochrome b-245 alpha chain)
- MGLL (monoglyceride lipase)
- RBM47 (RNA binding motif protein 47)
- RPL37A (ribosomal protein L37a)
- UCHL1 (ubiquitin C-terminal hydrolase L1)
- EPCAM (epithelial cell adhesion molecule)
- TAPBP (TAP binding protein)
- IFITM1 (interferon induced transmembrane protein 1)
- TNS1 (tensin 1)
- LYN (LYN proto-oncogene, Src family tyrosine kinase)
- GPX3 (glutathione peroxidase 3)
- IFIT3 (interferon induced protein with tetratricopeptide repeats 3)
- SMAD3 (SMAD family member 3)
- TMEM45A (transmembrane protein 45A)
- ISG15 (ISG15 ubiquitin like modifier)
- LXN (latexin)
- PAK6 (p21 (RAC1) activated kinase 6)
- PODXL (podocalyxin like)
- INAVA (innate immunity activator)
- ENO2 (enolase 2)
- OAS1 (2'-5'-oligoadenylate synthetase 1)
- CHI3L2 (chitinase 3 like 2)
- SPTBN1 (spectrin beta, non-erythrocytic 1)
- CCNF (cyclin F)
